CPC006 HT29 6H-vx-680-10.0
Homo sapiens, Enrichr library LINCS L1000 Chem Pert

Set type: genes differentially expressed after treatment with a drug or compound
Resource: https://clue.io/

Up-regulated or higher (61):
ABI2, ADCY3, ADCY9, AJAP1, AKIRIN2-AS1, AKR1A1, ALPK1, AMOT, ANKRD12, ANKRD27, ARHGDIB, ARMC8, ATP6V0A1, BIN3-IT1, BIRC2, BTN3A1, C2CD2, C5, CAPN1, CAPN10, CASKIN2, CCKBR, CCNA2, CHD5, CHMP1B,
CLCN7, CLEC4A, CLPX, COA1, CRISP1, CYP46A1, DSG2, DUSP22, EBP, EDA, EHD2, EPS15, ERLIN1, ETV2, FBRS, GPATCH3, GPER1, GRID2, GTF2H3, HK1, ITGB5, MBTPS1, NAXD, NOTCH1, NPAS1,
OXCT1, PAGR1, PRUNE1, PSME2, RPN1, SPATA2, TFDP1, TRIM13, ULK2, WASF3, XK

Down-regulated or lower (80):
ATG2B, HLA-DRA, BMP1, FGF5, FER1L4, CTTN, PRPF18, CNPY2, AURKA, GRM2, DNAJC24, CLPTM1, ENDOU, GRAMD4, NCK2, CHMP1B, CNTRL, CARMIL1, EED, PPP2R5D, PDIA6, GABRQ, CALU, GRIA3, FOXO1,
GNL2, CAPG, MRPL19, TNIP1, FPGT, AIP, FKBP4, FKBP8, SH3BP5, FAM153A, LPGAT1, BDH2, ARHGAP25, AGFG1, DNAL4, TLE6, AGFG2, APBA2, DDIT4, LINC00652, XPO7, GAD1, CCPG1, B4GALT4, IGFBP2,
ADAMTS7, DICER1, ALX3, HNRNPAB, DPP6, FTCD, CABIN1, SMNDC1, ARSJ, DHRS9, TIMM9, GAPVD1, ABCA5, EIF4E2, PSMG1, AKR1B1, CACNA1I, FAM149B1, AQP1, CHMP6, ITGA8, RFX5, ARF1, COBLL1, DDX6,
BZW1, HDAC6, ATP2C1, NPM1, BBIP1
